CPC013 MCF7 24H-st4029573-10.0
Homo sapiens, Enrichr library LINCS L1000 Chem Pert

Set type: genes differentially expressed after treatment with a drug or compound
Resource: https://clue.io/

Up-regulated or higher (82):
CTRB2, GNAI3, ABHD2, CELF3, HBS1L, MEAK7, DUSP22, SLF2, ASF1A, CD81, EHMT1, BNC2, CCR9, DSG2, ZNF783, CRYZ, GMDS, HEBP1, HNF4A, ERLIN1, CLU, FOXC2, ESR1, NUDT7, PMM2,
AHNAK, ARID4A, AKIRIN2-AS1, CCL5, PTGES, PROS1, GNG5, CEP68, GCAT, IL16, AMDHD2, ANKRD12, ERGIC3, APOE, GLI2, ZNHIT2, B3GALT1, DNAI2, BHLHE40, CAV2, SOX11, KCNF1, ATRAID, GNL3L, IL21R,
ABCB4, CALM1, HLTF, ZXDB, ARHGEF10, ARHGAP12, OGT, ZWINT, ALDOB, EP300, ADRA1A, CDHR1, CASKIN2, SYNGR3, ACTG1, ADH5, MIA2, ENSA, BATF, CYTH1, USP14, PTK2B, SMC1A, CD40, ERAP1,
APEH, DCUN1D4, CAPZA2, GPR65, CLN3, BIRC3, ARL4C

Down-regulated or lower (63):
ALDOC, ANK1, ANKRD2, APAF1, ARHGAP32, ARL1, ASS1, ATP2A3, ATP6V1D, BCAR3, BECN1, CAPN3, CCDC92, CD320, CD7, CEACAM1, CMA1, CNOT4, CPSF7, CTRL, CYP1A1, DHX9, DUSP3, DUSP7, FASTKD1,
FCRL2, FLJ11292, FOLH1, FRZB, FZD7, GABBR1, GFOD1, GINS3, GPR161, HLA-DMA, HYOU1, IKBKB, ISL1, KIF14, KIFBP, KYAT3, LBR, MAPK9, MIF, NR4A2, NRIP3, NRP1, PAFAH1B3, PAK4, PGGHG,
PIP4K2B, POP4, PRMT8, RALA, RETREG2, RSRP1, SATB1, TACC2, TCF12, TRAPPC6A, ZKSCAN4, ZNF274, ZNF862
